TMEM177
Homo sapiens, CM4AI KOLF21J CRISPRi Gene Perturbation Atlas, Harmonizome

Up-regulated genes (263):
HSPB6, SPOCD1, RABGGTB, TTPA, SNX22, GSG1, INKA1, ATP10B, CSTF1, CX3CL1, COL11A2, ACTR1A, LOC114841035, GDA, HPSE, TTC9B, LCN10, KCNAB3, H3C14, C7orf78, SLC5A4, SLC22A9, MAGEB17, GNA13, NOXO1,
CCNB3, CARMIL3, SPATA45, NHLH1, DPH1, CLCNKA, PGBD5, DNAH12, JADE2, SLC15A5, HMX2, ACOT1, ENY2, TNNI1, PCDH12, TUBA4B, GOSR2, MBOAT7, GOLGA6L7, CDKN2D, HSBP1, ACVR1C, GBP3, PTCHD3, BIK,
CACNA1F, XKRX, NPY, DGCR2, ITGA8, TRIM69, ETFA, OR13G1, PCDHGB7, RPS7, WDR49, IL33, SYCP3, PPP1R1C, AVPI1, PLXNB1, MED13, PGM5, SCT, AGR2, MAB21L2, IRF5, FMO2, IHO1, PAX7,
PRSS21, LEP, HIP1R, ZNF555, PCDHAC2, GMFG, TMEM121B, TXNRD3, THRSP, PGRMC1, CIMIP2B, NUTM1, SLCO6A1, SIGLEC15, CA1, FBXO42, PPP1R14D, THTPA, UBXN8, ITGB3, EDN1, MRPL42, COL8A1, TICAM1, SH2D5,
TMOD1, GJD3, AGT, TMEM275, WFDC8, UBE3B, ARMH2, RRAS2, ADIRF, SERPINA10, CUTA, TRIL, KHDRBS3, RSPH10B2, ZNF655, OR2B6, FER1L6, CCNA2, EIF3K, KLK5, IDUA, RHBDF1, CXCR4, CTDSP2, FAM3D,
HLA-G, EXTL1, PIWIL2, TTC21A, GPR12, TBC1D24, G2E3, H4C2, AZU1, GPKOW, CXCL17, TRPM1, NXT2, POLR1F, MAGEA2, CYP4B1, NOTCH2NLB, P2RX6, CILP2, HMGXB4, C9orf50, OGFOD3, PLXDC1, ASZ1, PIP5K1B,
NOL3, FXYD2, SLC35E3, TMPRSS11A, CGB7, MID2, IL36G, POU4F1, FAR2, C17orf100, HES2, GJA3, TSPEAR, FPR3, UGT2B4, CHRFAM7A, ZBED6, PTGDS, RNASE1, TENT5D, ANXA9, SIKE1, ATAD3C, PRSS38, ANKRD2,
GGACT, GFOD1, LHFPL7, RPL3L, ADRB2, H1-4, EXOSC8, PLGLB1, BDKRB1, SMKR1, COLEC10, RDH16, LOX, EXOSC9, PDZD7, RASSF6, LMO1, INO80B, TMEM132D, PHYHIPL, FBLN7, TASP1, SIM2, C3orf22, HTR3E,
B3GNT8, OLIG1, RTBDN, MOS, ZNF70, STUB1, ARRDC2, ANKRD37, ZNF843, CIMAP1B, MPL, SUMF1, LINGO1, UBTD1, WDR93, MYOZ1, SCIMP, PRSS27, CFH, EFEMP2, TUBA3D, LYPD5, RIMBP2, TCF21, MIOS,
IFIH1, THBD, CNTN5, SPMIP4, GRIN1, SCN10A, MAP3K6, CYP2F1, TP63, H3-5, TEX48, ITGAM, TNFRSF6B, UCMA, CALHM5, KICS2, PKHD1L1, TNFRSF13C, MTERF1, C2CD4D, LGI3, TMEM215, KIAA1755, MYO7A, CD52,
NOS3, GBX2, EFNA3, IFI6, RSBN1, GREP1, TMEM45B, DCAF4L1, CALCRL, ZSCAN12, LVRN, OOSP3, RBP4
